Organism: Mus musculus
Source: Enrichr library HDSigDB Mouse 2021
Set type: gene signatures collected for Huntington's disease research
Resource: https://www.hdinhd.org/

Genes (570):
Slc44a1 Lims2 Tmeff1 Ubtf Grin2c Ucma Fmnl1 Ppp1r16b Sdc4 Kif6 Cxxc5 Ctxn1 Emp2 Mal Rasa3 Egln1 Mbp Abi1 Rarres2 Wasf3 Dok5 Slc6a11 Meltf Smad7 Bcl11b
Ctso Drc7 Prkag2 Ppil6 Ttyh2 Chst11 Slc25a21 Kazn Erf Phyhip Etnppl Slc35d1 Crocc Stmn4 Vip Armc3 Syt2 Dbndd2 Pde7b Tomm6 Npr3 Tmem47 Efnb3 Tex264 Sgk2
Kcnn1 Ddo Nf2 Ptpn5 Arpp21 Pcsk6 Clspn Eppk1 Ncln Dennd5a Asb2 Jund Tmod1 Ube2ql1 Crip2 Mfsd2a Ephx1 Ubtd1 Neto2 Acot1 Smim3 Steap3 Scn1b Baiap2 Coq8b
Pgpep1 Tlcd1 Atp2b2 Aspg Bet1 Cnmd Frmd8 Asic1 Cript Cep41 Ndufa1 Tesk2 Cdc42ep2 Lxn Il17rc Kank4 Adamtsl3 Foxj1 Arap2 Lpar1 Mog Chrm4 Hipk4 Bin1 Sel1l3
Cnr1 Ndrg2 Inpp5j Agpat4 Adgb Sparcl1 Gpr26 Grm1 Mxra7 Jcad Ppp1r1b Rasgef1b Kcnc2 Ufsp1 Gpr37 Irak2 Dhrs1 Plekha2 Cers1 Penk Slc20a1 Tspan12 Plp1 Fam174a Itga5
Cd38 Cd81 Hey1 Itpkb Stac2 Cacng6 Ttll9 Adcy5 Bax Tppp Arpp19 Sema7a Cgnl1 Evi2a Ccng1 P2ry2 Pdgfd Ptp4a2 Adra2c Rin2 Ccdc12 Cd82 Slc6a19 Sqle Tppp3
Gatad1 Bbox1 Gas6 Fads1 Cers2 Lrrc10b Tmem232 Arsg Cabp1 Lynx1 Iqub Cfap161 Npas2 Pm20d1 Pthlh Vamp1 Rasgef1a Kcnip3 Txnip Atp2b1 Aph1a Gfap Ppp1cb Pls1 Kcnj16
Uck2 Bace2 Septin5 Cnp Cerox1 Sdf2l1 Mapk8ip1 Aqp4 Fa2h Tmem231 Fxyd1 Hpca Slc5a11 Odc1 Skil Itih3 Pmvk Lrig1 Vegfa Klf10 Calml4 Stk32c Ryr1 Slc14a1 Idi1-ps1
Camk2b Tmem278 Mag Hdac5 N4bp3 Iqcg Klhl2 Sparc Cebpa Gfod1 Fkbp2 Agpat5 Pcdh7 Cryab Itpk1 Sp7 Tom1l1 Rhob Adora2a Id2 Ier5 Pfkfb3 Slc6a9 Glipr2 Pkig
Nptx1 Cdkn1a Gna13 Ndrg1 Usf2 Emilin2 Tmem86a Hsp90b1 Erh Fzd10 Gpr139 Tspan2 Prps2 Fads2 Vwa1 Tekt1 Dtx1 Hnrnph3 Rtl5 Scly Desi1 Clip4 Abi3 Elof1 Spag8
Gja1 Tprkb Slc38a2 Hmgn5 Pltp Rras Cfap91 Rtkn Tesc Gjb1 Lcat Gpr83 Rgs4 Hrh3 Zbtb16 Smox Erbb3 Tmem98 Slc39a8 Gpd1 Scrg1 Fam167a Pros1 Gbx1 Rida
Ddr1 Jun Zdhhc14 Gpr88 Adora1 Cacnb3 Meig1 Ap3s1 Slc12a2 Ifrd1 Ano3 Cat Hmgcs1 Ism1 Rasl10b Srl Tafa5 Pappa Ptma Samd1 Mafa Enpp2 Scn7a Lrrc61 Rcor2
Phka1 Wwtr1 Fbxl16 Cmtm5 Drd1 Slc8a2 Card10 Bdh1 Tprn Trh Padi2 Gsn Serf2 Fgd3 Arhgef2 Vstm4 Hdc Col6a3 Pld3 Opalin Ldlrad4 Ankrd34b Brd3os Lrrc34 Acy1
Abi3bp Slc35d3 Prkcb Dnali1 Chpt1 Cyp20a1 Egr3 Tmem121b Olig1 Gas2l1 Gsg1l Ak9 Klk6 Fam162a Pmp22 Igsf9 Rdh5 Jag1 Chchd3 Rab11fip4 Cdh22 Anks1b Itgb4 Hapln2 Sbsn
Prrt3 Inhba Crtac1 Pbx4 Tor3a Fam81a Lbh Hras Lrrc23 Id1 Chga Sema3e Hs3st2 Krt10 Pigc Rassf4 Thbs4 Dexi Camkk2 Shh Ptgds Ctsh Lpin3 Hrk Aldh1a7
Plk5 Actn2 Smpd3 Mmp2 Idh1 Rin1 Hspb8 Sec14l2 Nkx6-2 Tuba4a Ccdc157 Fam163b Tagln Ak1 Kcng4 Dtx4 Ppp2r2c Kcnh4 Kcnab1 Tmem63a Agt Syndig1l Myo3b Tcp11 Pmepa1
Tubb4b Camk1g Spsb1 Cables1 Pnpla7 Cox6b2 Arl3 Cdk19 Rps6ka5 Atp2a2 Lpcat4 Insyn1 Krt9 Ago4 Zdhhc22 Acss3 Capsl Tmem135 Acvr1c Map6d1 Syt12 Lgi3 Gjc3 Dock5 Capn2
Shc4 Calu Strn Fibcd1 Myh7 Homer1 Eml1 Ivns1abp Fam20a Ppp1r9b Ednrb Camk2n1 Tmem125 Pvalb Plod1 Slc38a10 Ttc12 Adra1b Gpr12 Ccdc3 Rapgefl1 Rgs9 Heyl Myl12b Ppp1r1a
Sec61a1 Lbp Zfp36l2 Agap2 Cyp46a1 Rab15 Enho Cx3cl1 Gpx3 Scarb2 Rsph1 Kcnj10 Ctsd Cyp26b1 Pde10a Lrp2 Pex5l Cotl1 Gprin3 Bmp6 Dmkn S1pr5 Dlgap3 Neat1 Pla2g7
Igsf1 Actn1 Cd4 Zfyve28 Th Phactr1 Etv4 Unc5b Rasd2 Ier5l Bcl2l1 Ermn Fam43a Papss2 Nefm Paqr4 Lmo2 Pdxk Rxfp2 Aspa Ahcyl1 Smo Galnt18 Sema3c Hacd2
Rgs14 Kyat3 Ankrd40 Galnt1 Lin7b Acsl3 Aebp1 Rsph10b Rala Gatm Coch Tbc1d12 Dnajb2 Kcnk13 Rhbdl3 Manea Sgpp2 Fgf7 Lpcat3 Lgi4 Kif13b Slc12a4 Scn4b Rnft1 Septin4
Ppp3ca Cibar2 Kcnc4 Kifc3 Acat2 Ubxn10 Spire1 Cd9 Cldn11 Dok7 Arl6 Slc43a3 Dalrd3 Klf9 Sfrp5 Sec62 Gstm2 Renbp Nrep Nudt4 Daw1 Dnajb13 Nefh Lingo3 Tmem229b
Slc6a8 Plcb1 Il1rap Pllp Nat8l Prr18 Rnf227 Sulf2 Stard10 Gprc5b Igfbp4 Rnd2 Kit Adamts20 Slc2a1 Tnfaip6 Paqr6 Rasgrp2 Ei24 Tpm1

Gene set: Genes Down-Regulated In The Astrocytes Of R6/2 Mice Vs WT At 1 Month Old GSE124846
Study: GSE124846
